Silenced gene: EIF4EBP2
Species: Homo sapiens
Database: CM4AI KOLF21J CRISPRi Gene Perturbation Atlas, Harmonizome

Up-regulated genes (263):
GOLGA6A, OIP5, EDAR, TRPV6, RFX4, CHRM1, TUBB4B, SV2B, SPAAR, C19orf67, ALDH8A1, PLET1, TAS2R5, PURA, TBX1, ARHGAP31, FLCN, EBLN1, RNF213, TMDD1, CYP4A22, ADAM8, DRC5, BRICD5, SLC37A2,
GGT5, ATP6V1G1, BCL10, C20orf204, GBP6, IL31RA, SNX31, CLRN2, UBE2U, DCDC2B, FIMP1, FNDC1, ASCL5, ATP13A5, MYPOP, SCN10A, CEND1, CASP6, PCDHB6, WDR93, GDPGP1, SLC22A13, OR2D2, LBHD2, CCDC144A,
NOD2, CYP2A6, HPD, MSC, LRTM3, NXF2B, RASSF8, C7orf33, TMC1, CD3E, OR10A2, LYST, TLR7, C22orf42, SLC22A24, BPIFB1, CAMK2B, PELI2, DCST1, FOXE3, TIMM22, POU2AF1, THPO, KLRF1, ANGPTL5,
NDFIP2, PID1, LVRN, BSG, SEPTIN4, SAMD7, PARP10, CX3CR1, TAS2R50, KCNA1, NXPH1, VWF, MS4A15, GP2, PDLIM7, ACOT1, GAD2, DCAF4L1, TNFRSF6B, SCN2B, PITX3, VN1R1, PCSK1N, B3GAT3, LYPD5,
SCNN1D, JPH2, ZCCHC18, ATP5MJ, ACTG2, YEATS2, CYP27B1, SAXO4, SERPINB8, SPAG6, NTN5, CLIC3, PPARGC1B, OR13A1, FOXK1, PCDHGB4, DBNDD1, SPTBN5, BHLHE40, OSTN, IDH3B, MBNL2, POU3F2, ROPN1, GMFG,
FBLN7, RNF17, TEX46, SPEF1, SDHA, IL5, CPSF4L, TSPAN8, TERB1, VAX2, NHLRC4, CCR8, FANCB, CCDC17, EPHB3, CTF1, OVOL3, ADAMTSL5, LMO2, MYNN, DNAJC5G, GPR83, NAALADL1, TRERF1, VEGFA,
HTRA2, GAB4, TMEM151A, GALP, LY6G5C, LRRC46, CMTM2, SLC9B1, PARD3B, TCF4, APOBEC3H, RASD1, UBQLN3, RUNX3, SPINK13, SPAM1, TRPV3, CLEC18B, ZNF837, MYPN, CLMN, TMEM132E, SERPINE3, NPPC, C6orf52,
ABCG4, TMC2, FGFBP1, CMKLR2, RUNDC1, DNAJB5, ZNF831, GRXCR2, CEP15, UTS2R, LOC124900192, C17orf78, PF4V1, CCDC171, OR2AJ1, QRFP, HERC5, TBX20, SLC8A2, SPMIP9, CTAGE9, HAPSTR2, CXCL2, KEAP1, H3C12,
NUDT8, AMIGO1, OR13G1, CHRNB3, FRS2, LMO1, TTC22, TPT1, PVRIG, GOLGA6L7, H2BW2, CIMAP1C, TREH, LAMP3, LACTBL1, NOTCH2NLB, RCOR3, LOC114841035, MTTP, MOG, LEFTY1, OR2A25, AGT, MICU3, SLC6A13,
SYT15, MZT1, ELL2, MUC1, UTS2B, LTN1, GIMAP2, ACVRL1, TAS2R31, CERKL, SAXO5, OCM, PNMA5, ACAT1, MBLAC1, MCF2L, CKM, KCNK15, NEURL3, ENTPD8, UGT1A8, KIN, TSPYL4, TNIP3, COL11A1,
RCVRN, DNMT3B, CELA2A, HOXB3, GJA9, HEY1, SCGN, SIDT1, PCDHAC2, PGD, ABCG5, PBOV1, ITIH6
